# Vilanterol_LS 180

Organism: Homo sapiens
Source: Harmonizome dataset Tahoe Therapeutics Tahoe 100M Perturbation Atlas
Set type: drug perturbation
Association: gene-drug perturbation associations by differential expression of gene following drug perturbation
Measurement: gene expression by RNA-seq

Vilanterol perturbation in LS 180 cell line (Tahoe Therapeutics)

Increased expression (100):
- ATP1B1 (ATPase Na+/K+ transporting subunit beta 1)
- CD55 (CD55 molecule (Cromer blood group))
- MYO1E (myosin IE)
- SLC12A2 (solute carrier family 12 member 2)
- RPS12 (ribosomal protein S12)
- RPS6 (ribosomal protein S6)
- SPTBN1 (spectrin beta, non-erythrocytic 1)
- MT2A (metallothionein 2A)
- ENO1 (enolase 1)
- P4HA1 (prolyl 4-hydroxylase subunit alpha 1)
- NFAT5 (nuclear factor of activated T cells 5)
- EGFR (epidermal growth factor receptor)
- ANTXR2 (ANTXR cell adhesion molecule 2)
- ALCAM (activated leukocyte cell adhesion molecule)
- HSP90AA1 (heat shock protein 90 alpha family class A member 1)
- EIF1 (eukaryotic translation initiation factor 1)
- ITGA2 (integrin subunit alpha 2)
- TPT1 (tumor protein, translationally-controlled 1)
- KCNK1 (potassium two pore domain channel subfamily K member 1)
- LOC102724023 (glutamine amidotransferase class 1 domain containing 3B)
- RPS2 (ribosomal protein S2)
- CEACAM5 (CEA cell adhesion molecule 5)
- PSD3 (pleckstrin and Sec7 domain containing 3)
- MT1X (metallothionein 1X)
- GAPDH (glyceraldehyde-3-phosphate dehydrogenase)
- RPL18 (ribosomal protein L18)
- SVIL (supervillin)
- DSPP (dentin sialophosphoprotein)
- RPL26 (ribosomal protein L26)
- ISG15 (ISG15 ubiquitin like modifier)
- NAB1 (NGFI-A binding protein 1)
- AREG (amphiregulin)
- TXNIP (thioredoxin interacting protein)
- PPP3CA (protein phosphatase 3 catalytic subunit alpha)
- PTPRR (protein tyrosine phosphatase receptor type R)
- B2M (beta-2-microglobulin)
- MT1E (metallothionein 1E)
- BACE2 (beta-secretase 2)
- ZFP36L2 (ZFP36 like 2 zinc finger CCCH-type)
- SOX4 (SRY-box transcription factor 4)
- LGR4 (leucine rich repeat containing G protein-coupled receptor 4)
- FOXO1 (forkhead box O1)
- ITPRID2 (ITPR interacting domain containing 2)
- PARD3B (par-3 family cell polarity regulator beta)
- ST3GAL1 (ST3 beta-galactoside alpha-2,3-sialyltransferase 1)
- PTPRK (protein tyrosine phosphatase receptor type K)
- GREB1L (GREB1 like retinoic acid receptor coactivator)
- ETS2 (ETS proto-oncogene 2, transcription factor)
- NUCB2 (nucleobindin 2)
- KLF6 (KLF transcription factor 6)
- REEP3 (receptor accessory protein 3)
- FOXP1 (forkhead box P1)
- FTL (ferritin light chain)
- HIVEP2 (HIVEP zinc finger 2)
- RPS19 (ribosomal protein S19)
- DCBLD2 (discoidin, CUB and LCCL domain containing 2)
- PITPNC1 (phosphatidylinositol transfer protein cytoplasmic 1)
- ERRFI1 (ERBB receptor feedback inhibitor 1)
- RPL8 (ribosomal protein L8)
- AHNAK (AHNAK nucleoprotein)
- RNF217 (ring finger protein 217)
- SOX9 (SRY-box transcription factor 9)
- IFI27 (interferon alpha inducible protein 27)
- KLF5 (KLF transcription factor 5)
- BNIP3L (BCL2 interacting protein 3 like)
- CYP3A5 (cytochrome P450 family 3 subfamily A member 5)
- VCAN (versican)
- SAMD4A (sterile alpha motif domain containing 4A)
- PCDH9 (protocadherin 9)
- HADHA (hydroxyacyl-CoA dehydrogenase trifunctional multienzyme complex subunit alpha)
- PLS1 (plastin 1)
- HSPA8 (heat shock protein family A (Hsp70) member 8)
- DDX60 (DExD/H-box helicase 60)
- GAREM1 (GRB2 associated regulator of MAPK1 subtype 1)
- MED13 (mediator complex subunit 13)
- TMC5 (transmembrane channel like 5)
- CALM1 (calmodulin 1)
- ARL6IP1 (ARL6 interacting reticulophagy regulator 1)
- SERPINE2 (serpin family E member 2)
- PDZD8 (PDZ domain containing 8)
- AHI1 (Abelson helper integration site 1)
- SAMD5 (sterile alpha motif domain containing 5)
- CRIM1 (cysteine rich transmembrane BMP regulator 1)
- SLC1A1 (solute carrier family 1 member 1)
- SMARCA5 (SNF2 related chromatin remodeling ATPase 5)
- LMO7 (LIM domain 7)
- RPS3 (ribosomal protein S3)
- ZBTB20 (zinc finger and BTB domain containing 20)
- LURAP1L (leucine rich adaptor protein 1 like)
- SLC5A3 (solute carrier family 5 member 3)
- PELI1 (pellino E3 ubiquitin protein ligase 1)
- SET (SET nuclear proto-oncogene)
- TGFBR3 (transforming growth factor beta receptor 3)
- ARHGAP42 (Rho GTPase activating protein 42)
- GBE1 (1,4-alpha-glucan branching enzyme 1)
- RPS27 (ribosomal protein S27)
- RABGAP1L (RAB GTPase activating protein 1 like)
- SLC6A20 (solute carrier family 6 member 20)
- PNRC1 (proline rich nuclear receptor coactivator 1)
- INSR (insulin receptor)

Decreased expression (100):
- PTMA (prothymosin alpha)
- MDM2 (MDM2 proto-oncogene)
- MUC6 (mucin 6, oligomeric mucus/gel-forming (gene/pseudogene))
- HSPA5 (heat shock protein family A (Hsp70) member 5)
- SLC7A11 (solute carrier family 7 member 11)
- FTH1 (ferritin heavy chain 1)
- GPHN (gephyrin)
- TNFRSF10B (TNF receptor superfamily member 10b)
- DSCAM (DS cell adhesion molecule)
- VCL (vinculin)
- TNS4 (tensin 4)
- GPRC5A (G protein-coupled receptor class C group 5 member A)
- GOLGA4 (golgin A4)
- ANKRD11 (ankyrin repeat domain 11)
- SCD (stearoyl-CoA desaturase)
- CD46 (CD46 molecule)
- TMSB10 (thymosin beta 10)
- ANXA2 (annexin A2)
- IARS1 (isoleucyl-tRNA synthetase 1)
- RNF43 (ring finger protein 43)
- MON2 (MON2 regulator of endosome-to-Golgi trafficking)
- CEMIP (cell migration inducing hyaluronidase 1)
- RPS24 (ribosomal protein S24)
- PKM (pyruvate kinase M1/2)
- PABPC1 (poly(A) binding protein cytoplasmic 1)
- SETD5 (SET domain containing 5)
- FBXW7 (F-box and WD repeat domain containing 7)
- BIRC6 (baculoviral IAP repeat containing 6)
- NDRG1 (N-myc downstream regulated 1)
- RBM39 (RNA binding motif protein 39)
- VEGFA (vascular endothelial growth factor A)
- GMDS (GDP-mannose 4,6-dehydratase)
- ZFAND3 (zinc finger AN1-type containing 3)
- INSIG1 (insulin induced gene 1)
- AGAP1 (ArfGAP with GTPase domain, ankyrin repeat and PH domain 1)
- MYH9 (myosin heavy chain 9)
- STRN3 (striatin 3)
- HSD17B12 (hydroxysteroid 17-beta dehydrogenase 12)
- ATP5F1B (ATP synthase F1 subunit beta)
- RAB3GAP1 (RAB3 GTPase activating protein catalytic subunit 1)
- MED13L (mediator complex subunit 13L)
- PPP2R2A (protein phosphatase 2 regulatory subunit Balpha)
- HNRNPH1 (heterogeneous nuclear ribonucleoprotein H1)
- CNOT1 (CCR4-NOT transcription complex subunit 1)
- ACTN4 (actinin alpha 4)
- TFRC (transferrin receptor)
- SRRM2 (serine/arginine repetitive matrix 2)
- TRIM2 (tripartite motif containing 2)
- USP3 (ubiquitin specific peptidase 3)
- HMGCS1 (3-hydroxy-3-methylglutaryl-CoA synthase 1)
- HMGA1 (high mobility group AT-hook 1)
- UBA6 (ubiquitin like modifier activating enzyme 6)
- POLR2A (RNA polymerase II subunit A)
- RRBP1 (ribosome binding protein 1)
- GARS1 (glycyl-tRNA synthetase 1)
- MUC5AC (mucin 5AC, oligomeric mucus/gel-forming)
- TRA2A (transformer 2 alpha homolog)
- COG5 (component of oligomeric golgi complex 5)
- PCBP2 (poly(rC) binding protein 2)
- APBB2 (amyloid beta precursor protein binding family B member 2)
- SREBF2 (sterol regulatory element binding transcription factor 2)
- RNF145 (ring finger protein 145)
- FAM13A (family with sequence similarity 13 member A)
- YBX1 (Y-box binding protein 1)
- RPLP1 (ribosomal protein lateral stalk subunit P1)
- UBR5 (ubiquitin protein ligase E3 component n-recognin 5)
- WAC (WW domain containing adaptor with coiled-coil)
- PIK3C2A (phosphatidylinositol-4-phosphate 3-kinase catalytic subunit type 2 alpha)
- FNDC3B (fibronectin type III domain containing 3B)
- EGR1 (early growth response 1)
- CDPF1 (cysteine rich DPF motif domain containing 1)
- FLNB (filamin B)
- HNRNPA1 (heterogeneous nuclear ribonucleoprotein A1)
- PICALM (phosphatidylinositol binding clathrin assembly protein)
- PUM2 (pumilio RNA binding family member 2)
- EREG (epiregulin)
- TNKS (tankyrase)
- SREK1 (splicing regulatory glutamic acid and lysine rich protein 1)
- DERA (deoxyribose-phosphate aldolase)
- VMP1 (vacuole membrane protein 1)
- HNRNPD (heterogeneous nuclear ribonucleoprotein D)
- KDM3A (lysine demethylase 3A)
- NFIA (nuclear factor I A)
- PRAG1 (PEAK1 related, kinase-activating pseudokinase 1)
- ETNK1 (ethanolamine kinase 1)
- UBE2D3 (ubiquitin conjugating enzyme E2 D3)
- TANC1 (tetratricopeptide repeat, ankyrin repeat and coiled-coil containing 1)
- CDC42BPA (CDC42 binding protein kinase alpha)
- RPL13A (ribosomal protein L13a)
- TBL1XR1 (TBL1X/Y related 1)
- ANXA11 (annexin A11)
- TAF1D (TATA-box binding protein associated factor, RNA polymerase I subunit D)
- EZR (ezrin)
- NUP58 (nucleoporin 58)
- EWSR1 (EWS RNA binding protein 1)
- SLC35A3 (solute carrier family 35 member A3)
- GSK3B (glycogen synthase kinase 3 beta)
- SLCO1B3 (solute carrier organic anion transporter family member 1B3)
- FOSL1 (FOS like 1, AP-1 transcription factor subunit)
- CCNL1 (cyclin L1)
